Gene list: CRCGN008_HEPG2_24H:J06
Species: Homo sapiens
Database: Harmonizome dataset Carcinogenome Chemical Perturbation Carcinogenicity Signatures
Description: 4'-amino[1,1'-biphenyl]-4-ylamine 0.61 um perturbation at 24 h in HEPG2 (Carcinogenome)
Set type: small molecule perturbation
Association: gene-small molecule perturbation associations by differential expression of gene following small molecule perturbation
Measurement: gene expression by L1000 assay

Increased expression (34):
SQOR, BACE2, UBQLN2, CBR3, MLLT11, STK10, HERC6, HOXA10, PNKP, EGF, ARL4C, SSBP2, INPP4B, CYCS, CHN1, LCN2, PAF1, CLPX, TDG, NPDC1, RAB21, MLF1, HLA-DRA, PSMC4, CTPS1,
HNRNPA2B1, BPHL, APBB2, EPHA3, WLS, CRY1, MORC3, RALY, P3H4

Decreased expression (113):
- ADI1 (acireductone dioxygenase 1)
- TIMM9 (translocase of inner mitochondrial membrane 9)
- HSD17B11 (hydroxysteroid 17-beta dehydrogenase 11)
- DNAJA3 (DnaJ heat shock protein family (Hsp40) member A3)
- LDHD (lactate dehydrogenase D)
- ZNF586 (zinc finger protein 586)
- FASTKD5 (FASTK mitochondrial RNA regulator 5)
- IARS2 (isoleucyl-tRNA synthetase 2, mitochondrial)
- MRPS2 (mitochondrial ribosomal protein S2)
- CASP7 (caspase 7)
- ST6GALNAC2 (ST6 N-acetylgalactosaminide alpha-2,6-sialyltransferase 2)
- MAPK13 (mitogen-activated protein kinase 13)
- PPP1R26 (protein phosphatase 1 regulatory subunit 26)
- OXA1L (OXA1L mitochondrial inner membrane insertase)
- RNF208 (ring finger protein 208)
- CDKL2 (cyclin dependent kinase like 2)
- GATA1 (GATA binding protein 1)
- NRIP1 (nuclear receptor interacting protein 1)
- KCNA2 (potassium voltage-gated channel subfamily A member 2)
- OBP2A (odorant binding protein 2A)
- COQ4 (coenzyme Q4)
- ACTR10 (actin related protein 10)
- KEL (Kell metallo-endopeptidase (Kell blood group))
- CD55 (CD55 molecule (Cromer blood group))
- DHRS7 (dehydrogenase/reductase 7)
- ARID4A (AT-rich interaction domain 4A)
- CD46 (CD46 molecule)
- OXT (oxytocin/neurophysin I prepropeptide)
- SIGLEC15 (sialic acid binding Ig like lectin 15)
- PF4 (platelet factor 4)
- CETN1 (centrin 1)
- PLA2G2E (phospholipase A2 group IIE)
- PAEP (progestagen associated endometrial protein)
- TTLL12 (tubulin tyrosine ligase like 12)
- WNT11 (Wnt family member 11)
- SHPK (sedoheptulokinase)
- HOXC8 (homeobox C8)
- CTNNA3 (catenin alpha 3)
- CLDN15 (claudin 15)
- TAC3 (tachykinin precursor 3)
- BTNL3 (butyrophilin like 3)
- RAB3D (RAB3D, member RAS oncogene family)
- LGALS14 (galectin 14)
- PLEKHG5 (pleckstrin homology and RhoGEF domain containing G5)
- ZNF273 (zinc finger protein 273)
- RBM34 (RNA binding motif protein 34)
- TET3 (tet methylcytosine dioxygenase 3)
- IHH (Indian hedgehog signaling molecule)
- GPR52 (G protein-coupled receptor 52)
- ANAPC2 (anaphase promoting complex subunit 2)
- ADCYAP1R1 (ADCYAP receptor type I)
- OVGP1 (oviductal glycoprotein 1)
- KCNJ9 (potassium inwardly rectifying channel subfamily J member 9)
- PRAMEF26 (PRAME family member 26)
- ZNF282 (zinc finger protein 282)
- HR (HR lysine demethylase and nuclear receptor corepressor)
- GFRA4 (GDNF family receptor alpha 4)
- LAIR2 (leukocyte associated immunoglobulin like receptor 2)
- TREH (trehalase)
- ZFAND1 (zinc finger AN1-type containing 1)
- OR2S2 (olfactory receptor family 2 subfamily S member 2)
- PRDM16 (PR/SET domain 16)
- MUL1 (mitochondrial E3 ubiquitin protein ligase 1)
- LMTK2 (lemur tail kinase 2)
- SLC4A5 (solute carrier family 4 member 5)
- GALNT10 (polypeptide N-acetylgalactosaminyltransferase 10)
- ENTPD3 (ectonucleoside triphosphate diphosphohydrolase 3)
- PLXNB1 (plexin B1)
- CD163L1 (CD163 molecule like 1)
- MCCC1 (methylcrotonyl-CoA carboxylase subunit 1)
- ZNRF4 (zinc and ring finger 4)
- CHRM4 (cholinergic receptor muscarinic 4)
- EIF3D (eukaryotic translation initiation factor 3 subunit D)
- TRPM6 (transient receptor potential cation channel subfamily M member 6)
- KLHL35 (kelch like family member 35)
- NSMF (NMDA receptor synaptonuclear signaling and neuronal migration factor)
- KHDRBS2 (KH RNA binding domain containing, signal transduction associated 2)
- ROS1 (ROS proto-oncogene 1, receptor tyrosine kinase)
- SNAPC4 (small nuclear RNA activating complex polypeptide 4)
- H2AP (H2A.P histone)
- LUZP4 (leucine zipper protein 4)
- SLC26A2 (solute carrier family 26 member 2)
- APOA4 (apolipoprotein A4)
- LRRC3 (leucine rich repeat containing 3)
- ABCC4 (ATP binding cassette subfamily C member 4 (PEL blood group))
- PES1 (pescadillo ribosomal biogenesis factor 1)
- ICAM3 (intercellular adhesion molecule 3)
- HLA-DOB (major histocompatibility complex, class II, DO beta)
- RASA4B (RAS p21 protein activator 4B)
- NDUFB5 (NADH:ubiquinone oxidoreductase subunit B5)
- GTF3C5 (general transcription factor IIIC subunit 5)
- DLEC1 (DLEC1 cilia and flagella associated protein)
- TACO1 (translational activator of cytochrome c oxidase I)
- GLRA2 (glycine receptor alpha 2)
- PSPN (persephin)
- EHMT1 (euchromatic histone lysine methyltransferase 1)
- OR2H1 (olfactory receptor family 2 subfamily H member 1)
- MADCAM1 (mucosal vascular addressin cell adhesion molecule 1)
- ZNF324B (zinc finger protein 324B)
- ZBTB7B (zinc finger and BTB domain containing 7B)
- KLF15 (KLF transcription factor 15)
- DENND1C (DENN domain containing 1C)
- MGRN1 (mahogunin ring finger 1)
- CAB39 (calcium binding protein 39)
- WDR4 (WDR4 tRNA N7-guanosine methyltransferase non-catalytic subunit)
- DNAH2 (dynein axonemal heavy chain 2)
- RGS2 (regulator of G protein signaling 2)
- PMM1 (phosphomannomutase 1)
- SIRT6 (sirtuin 6)
- MELTF (melanotransferrin)
- HOXB1 (homeobox B1)
- KCTD15 (potassium channel tetramerization domain containing 15)
- HROB (homologous recombination factor with OB-fold)
